A549 DACINOSTAT 1ΜM 24H
Homo sapiens, Enrichr library Sciplex Drug Perturbation Signatures 2025

Set type: genes differentially expressed after treatment with a drug or compound
Resource: https://jaspar.elixir.no/

Up-regulated or higher (499):
SEZ6L2, KATNBL1, CCDC88A, CPEB4, HERC1, NREP, SLC31A1, COG5, ARMC9, RUVBL2, CALU, PCMT1, MYADM, WSB1, KIDINS220, ATP6V0A1, SND1, MARK3, SCGB1D1, SCARB1, SLC25A21, HADHB, NAV2, SELENOI, HARS1,
AP3S1, ID2, ARIH2, PPM1G, LPIN1, SMYD3, SOAT1, CAP1, FAM13B, NOL10, UBE2H, KDM5B, RNF216, SLC2A3, LRPPRC, CAVIN1, DNAJC1, MYL6, SFTPA2, SSBP2, AKAP9, AQR, LMTK3, INPP5F, KRT19,
TCN2, OGDH, MAP3K13, RBBP6, AMN1, USP25, WSCD1, SBNO1, ZHX3, EXT1, TIMP2, CSNK2A2, SREBF2, CALN1, PTPN1, KLHL29, FGD4, LDLR, CGREF1, PEAK1, MFSD11, LAMP2, PHF14, SCD, EXTL3,
TNFAIP8, RIOK3, CPA4, CNKSR3, OSBPL8, POLR2B, FBXL2, CCSER2, ZZEF1, SLC30A9, CRY1, FOXK2, HEATR5A, WDR73, LRBA, DLGAP3, RHBDD1, KDM1B, WWC1, GOLGA4, GRB2, CTR9, APBB2, BSG, KLHL13,
HNRNPC, VMP1, RARS1, DNM3, TMBIM6, RABEP1, USP15, PRDX1, RPLP0, H2AC6, EXOC6B, FLNA, GTF3C1, POLG2, RPS3, VPS8, BTBD9, BBS4, MAP2K1, ZSWIM6, KDM5A, SQLE, RHEB, ACO1, MFSD8,
DHCR7, UBAP2, ZSWIM7, CHD4, UBR3, FBXO33, ABHD18, SBF2, TMEM41B, COL26A1, GTF2H3, GTF2A2, HADHA, TYW1, FASN, SPAG9, WDR70, SSH2, ACTG1, EIF4A3, PCLO, SNX29, KHSRP, CYP4F2, EGFL7,
FBXW7, USP37, NLK, TMCO1, AAK1, CLTC, EEF2, RPL23, TBCD, RPS16, TUBA1A, LYST, HMOX1, AREG, ALDOC, ACSS2, SMG6, CCT2, VDAC2, CLU, HSP90B1, KCNH7, KLHL28, SLC35D4, PEG10,
WDPCP, RPS2, CLTB, PPM1B, XPNPEP3, ATP6V0D1, EIF2S1, BBS9, ELOVL1, WDR37, FRMD5, RPL18, GNPDA1, VPS53, MED29, ACSL3, IQGAP1, PLD3, ARHGAP9, SPTLC2, PALLD, DHCR24, HIP1, MORF4L1, OTUD7A,
AFG2A, POLR2L, CLASRP, SYNRG, TASP1, TTC3, RPL28, TMTC2, SEC22A, TUBG2, RPS6KA5, TPM3, COPA, HMGCR, CD81, HSP90AA1, LMTK2, KMT2C, TRAPPC9, H4C8, CTNNA1, SREBF1, PIKFYVE, NSMCE2, GNAI2,
ARL6IP1, RTN3, ITPR2, TEX14, FDFT1, SWAP70, LMBR1, MRTFA, ULK4, OS9, PICALM, RERE, CACUL1, SMG1, PTGES2, DHRS2, MAP3K14, HMGCS1, KHDRBS1, USP33, DAGLB, PPP1R21, MTHFR, SARS2, PPHLN1,
CPM, NARS2, NBEAL1, DNAH12, ZNF367, PI4KA, RNF138, SERPINE1, KNTC1, ABCB9, NXN, RB1CC1, DMD, GTF2F2, NR6A1, EIF4E, EIF5B, CFAP44, CCN2, DIAPH1, HOMER2, YME1L1, PIK3C2A, ATG4B, DENND4A,
CEP350, SARAF, CCNYL1, SEL1L, TGM2, USP9X, WWC2, DDIT3, INSIG1, OAZ1, SERTAD2, TOM1L2, SORBS1, TANC2, HERC4, TXNIP, ABTB2, TEAD1, NMT2, H2BC5, GPRC5A, H1-10, TLN2, SYNGR1, IDI1,
YWHAB, PTCD3, ATP5F1B, GOLGB1, PRUNE2, NUBPL, RNGTT, FAU, DNER, CSPP1, SQSTM1, SPTAN1, USP49, CLPTM1, PTEN, PHF20L1, SERPINB1, MT2A, KAT6A, TXNRD1, ATP6AP2, ZER1, RNF24, AFMID, TYW1B,
AP2A1, ACAD10, UBE2B, RNASE7, SIL1, NME7, TNFRSF10B, ACACA, RCOR1, TFPI2, AFF1, PPP1R13B, CKB, RMND5A, SRP54, SKAP2, CABIN1, PPM1E, ANKRD27, SFMBT2, ACLY, ZFP90, BIRC3, UBB, RPS15,
ATP1B2, PCYOX1, UBA1, RPL3L, RPLP2, P4HB, GCLC, FAM234A, WDR35, AAGAB, RPRD1A, SYT1, PLOD2, SPATA17, FRYL, ZFAND3, CRIM1, ATRN, ATP6V1A, PCNX4, MYCBP2, PKM, NPTN, MYH9, CALR,
KIF3A, TENM1, KCNAB1, GSK3B, SPIRE1, VCL, NEDD4L, ARF4, PPP1R10, MICU1, RND3, DPM1, CEACAM20, HABP4, JPT1, LPCAT3, DAD1, ARL8B, LIMA1, RAB1A, INPP4A, ACTR2, NOSIP, RBMS2, DCBLD2,
EHD1, DHX29, KANTR, RAB3B, ACTN4, HLTF, TMEM135, RPS5, RNFT2, ABCA7, DOCK4, ABL2, CORO1B, SEPTIN10, BCAS3, MBOAT2, ZKSCAN1, PARP16, MAPK8, R3HCC1, PITRM1, SKIC3, TAOK3, RALGAPA2, GOLM2,
HYCC2, UBN1, CYTH3, NPC1, APLP2, SERPINB9, SIRT2, AGTPBP1, MAP2K3, STAT1, RAB11FIP1, MARCHF6, H1-0, CNNM2, GMCL1, NHERF1, STAT3, IGF2R, PARG, PIP5K1A, PGM2L1, SYT12, MACROD2, H3-3B, SNAPC1,
CRK, RHOA, GLS2, FBXL20, MUSK, RPL6, KTN1, HSPA5, TOR1AIP2, BOLA1, DNAH7, ARIH1, TBC1D20, RPS6KC1, CBFA2T2, ATG2A, POTEF, RALY, AKAP13, CLEC16A, SAMD4B, ATP6V1D, NDUFV1, DYNC1LI2, ZNF106,
ACSBG1, RAPGEF2, RALGAPB, IDH1, GSTP1, TMPRSS9, ADIPOR2, THRAP3, EZR, CALM1, GNG7, WASHC4, STC1, TSC22D2, DAAM1, JARID2, USP32, DNAJA1, SLC38A1, NEK1, MAGT1, PABPC1, PNPLA2, DNAH3

Down-regulated or lower (500):
ABCC1, ABCC2, ABCC3, ABCC4, ABLIM1, ABR, ABTB3, ACTR3, ADGRG6, ADGRL2, AGO2, AGR2, AHI1, AHNAK, AKR1B10, AKR1C1, AKR1C2, AKR1C3, ALCAM, ALDH1A1, ALDH3A1, ALDH3A2, ALDH3B1, ANK3, ANKRD11,
ANP32A, ANP32B, ANXA2, ANXA4, AOPEP, ARHGAP11B, ARHGAP24, ARHGAP26, ARHGAP42, ARHGAP5, ARHGEF28, ARID1A, ARID1B, ARID2, ARID4B, ASH1L, ASPH, ASPM, ATAD2, ATE1, ATP2A2, ATP2B1, ATP8B1, ATXN1, ATXN10,
ATXN2, ATXN7L1, BAIAP2L1, BAZ1B, BAZ2B, BBX, BCAS1, BCL2L1, BICC1, BICD1, BIRC6, BMPR1A, BMPR1B, BPTF, BRAF, BRCA1, BRIP1, C5, CA12, CACNA1D, CACNA2D1, CAMK1D, CAMK2D, CAPN2, CBFB,
CBX5, CCND1, CD151, CD44, CDC25C, CDC42BPA, CDK6, CDR2, CEACAM6, CEMIP2, CENPF, CEP128, CFH, CHD1L, CHD3, CHD9, CKAP4, CLDN2, CLIP1, CMIP, CNNM1, CNTN1, CNTNAP3, CNTNAP3B, COL5A2,
COP1, CP, CPLX2, CREB1, CREBBP, CSGALNACT1, CTBP2, CTCF, CTSL, CUEDC1, CUL1, CUL3, CUX1, CYB5B, CYP24A1, CYP4F3, DAPK1, DENND1A, DENND5B, DGKD, DHRS3, DIAPH2, DIAPH3, DLG5, DNM1,
DOCK1, DOCK5, DSG2, DST, DSTN, DUSP16, DYM, E2F3, EBF1, ECPAS, EDN1, EFNA5, EGFR, EGLN1, EHBP1, EIF2AK2, EIF3A, EIF4B, EIF4G1, EIF4G3, ELMO1, ENO1, ENOSF1, EPB41L1, EPHX1,
ERC1, ERC2, ERRFI1, EVA1C, FAM107B, FANCA, FBXO17, FCHSD2, FGA, FGG, FHIT, FN1, FOSL1, FOXA2, FOXK1, FRMD3, GAPDH, GBE1, GCLM, GCNT2, GCNT3, GEN1, GFPT1, GLIS3, GNAQ,
GNB1, GNE, GPC1, GPC6, GPCPD1, GPD2, GPR135, GPR39, GPX2, GRAMD1A, GRAMD1B, GSE1, GSR, GTF2I, HCFC1, HDGF, HECTD1, HECW1, HIPK2, HNRNPUL1, HSPA9, IBTK, IGF1R, IGF2BP1, IGF2BP3,
IGFBP4, IGSF1, IGSF11, IMMP2L, IQGAP2, ITGA3, ITGB1, ITGB5, JMJD1C, JUP, KANK1, KANSL1, KIAA0232, KIAA1549, KIF13A, KIF18B, KIF4A, KIFC3, KPNB1, KRT18, KRT7, KRT8, KRT81, KYNU, LAMA5,
LAMB1, LAMC1, LARP1, LASP1, LGALS12, LGR4, LHFPL2, LIMCH1, LIMD1, LITAF, LPGAT1, LPP, LRMDA, LRP10, LRRK2, LSM14A, MACF1, MAML3, MAP1B, MAP3K20, MAP4, MAP4K3, MAP4K4, MAP7, MCM6,
MCU, MED13, MED13L, MEGF9, MELK, MGST1, MISP, MKI67, MKLN1, MLLT10, MLPH, MORC4, MPG, MPHOSPH9, MSI2, MTA3, MTCL1, MTCL2, MTDH, MTHFD1L, MTUS1, MUC5AC, MUC5B, MYO10, MYO19,
MYO1E, MYO5C, MYOF, NCOA2, NCOA3, NCOR1, NEDD4, NF1, NFAT5, NFE2L2, NFIA, NFIB, NHSL1, NLN, NOVA1, NPAS2, NQO1, NR3C1, NRCAM, NRG1, NRIP1, NRP1, NSD1, NSD2, NTN4,
NTRK3, NUCKS1, NUMB, NUP210, OLA1, OPA3, OPHN1, OSBPL10, P3H4, PACS1, PACSIN2, PAPPA, PARD3, PATJ, PBX1, PCDH9, PCDHB16, PCED1B, PCGF5, PDE10A, PDE3A, PDE4B, PDE4D, PDE7A, PDE7B,
PDE8A, PDLIM5, PDXK, PER2, PFN1, PHACTR2, PHACTR4, PHF20, PHGDH, PHLPP1, PLA2G4A, PLCH1, PLD5, PLEKHA5, PLEKHA6, PMEPA1, PMM2, POC1B, POFUT3, PON2, PPP1R9A, PRC1, PRELID2, PRKCA, PRKCE,
PRKDC, PROCR, PRR11, PRRC2B, PSD3, PTGR1, PTPN12, PTPRG, PTPRJ, PTPRM, PUM2, PUS7, QSER1, R3HDM1, R3HDM2, RAB10, RAI14, RARRES1, RBFOX3, RBL1, RBM39, RBM47, RBMX, RBPMS, RCOR3,
REV1, RHOBTB1, RHPN2, RICTOR, RIN2, RNF145, RNF213, RNF217, RNF43, ROBO1, RPH3AL, RPL13A, RPL15, RPL37, RPL4, RPRD2, RPS19, RSF1, RSPO3, S100A10, SCMH1, SDC1, SENP6, SEPTIN9, SESTD1,
SETBP1, SETD5, SFXN5, SH3PXD2A, SH3RF1, SHANK2, SIPA1L3, SLC12A2, SLC22A3, SLC23A1, SLC25A2, SLC25A43, SLC35F3, SLC39A11, SLC3A2, SLC6A6, SLC7A11, SLC7A5, SLTM, SMAD3, SMC4, SMIM44, SOS2, SPATS2, SPATS2L,
SPPL2A, SPTBN1, SRGAP1, SRSF4, ST3GAL2, ST6GAL2, STAG2, STK39, STRN3, SUCLG2, SUMF1, SVIL, SYNE2, TACC1, TACC2, TAF1, TAF15, TANGO6, TBC1D8, TBL1X, TBL1XR1, TCERG1, TCF12, TCF25, TFPI,
TGFBR2, THSD4, THSD7A, TKT, TLK1, TLK2, TM4SF1, TM4SF20, TMEM117, TMEM245, TMOD3, TMPRSS4, TNFRSF1A, TNRC18, TNRC6A, TNS3, TOP2A, TP53, TPM4, TRIM44, TRIO, TSPAN14, TTC28, TUBA1B, TUBB,
UBR5, UBTF, UCK2, UGDH, USP3, USP34, UTRN, VIM, VPS54, WDFY3, WWOX, WWP1, WWTR1, XRCC5, YWHAZ, ZBTB20, ZBTB38, ZFHX3, ZMYND8, ZNF609, ZNF618, ZNF652, ZNF704, ZNRF3, ZRANB3
